Gene list: ADORA2B knockdown 96h HEPG2
Species: Homo sapiens
Database: Enrichr library L1000 Kinase and GPCR Perturbations
Set type: genes differentially expressed after knockdown, knockout, mutation or overexpression of the named gene
Resource: https://clue.io/

Up-regulated or higher (300):
AAR2, ADGRB3, ADSL, AK2, ALOX12P2, ANK2, ANKRD40, ANKS1B, APOM, AQP6, ARID3B, ARNT, ASMTL-AS1, ATG12, ATP8B3, ATXN7L1, AZGP1, B3GALT1, BACE2, BATF3, BDKRB1, BPNT1, BRSK2, BTAF1, BTK,
C11orf21, C1orf21, C2CD2L, CALM1, CAMK2A, CAV3, CBX2, CCDC85C, CCZ1, CD1A, CD1C, CDC25A, CDC6, CDH3, CDYL, CEP41, CGGBP1, CHAF1B, CHAT, CHRNA1, CLASRP, CLTC, CRACDL, CRTC1, CSH1,
CYP2D6, CZIB, DCAF7, DCTN4, DDR1-DT, DDX28, DDX42, DDX5, DECR2, DENND2A, DHODH, DIPK2B, DLG2, DLGAP2, DNTT, DOCK3, DRICH1, DYRK1A, DYRK2, EDNRB, EFCAB11, EFHC2, EHHADH, ELAVL1, ELOVL5,
ELP6, EMX1, EPPIN, ERCC6L, EXOC5, F9, FAM184A, FAM20B, FAM215A, FAM76A, FAM90A1, FGF21, FIG4, FLJ20712, FUBP1, FUT9, GAST, GDF15, GDF9, GEMIN2, GFER, GGCX, GMPR2, GNG5, GP5,
GPC5, GPLD1, GPR75, GPR88, GPX5, GRHPR, GRM3, GRM5, GRPEL1, GRTP1, GTF3C1, GTPBP4, GUCA1B, HADHB, HMGN5, HNF1A, HNMT, HNRNPK, HS6ST1, HSPB6, ICOSLG, IDH1, IGF2-AS, IL12RB1, IL24,
INSL5, KCND3, KIAA0753, KIF18B, KIF5A, KIR2DS4, KLF8, KLHDC3, KLHL35, KRT75, KRT85, LENEP, LGI1, LIMK1, LLPH, LOC100128640, LOC100131298, LRP2BP, LRPPRC, LTB4R, LUC7L, LYRM2, MAGEB4, MAML1, MAP4K4,
MAPK4, MAPK8IP1, MARCHF7, MAST1, MATR3, MBTD1, MCF2, MCF2L-AS1, MCM3AP, MED23, METTL8, MEX3C, MIR600HG, MLLT1, MROH9, MRPS18B, MRPS18C, MSMB, MTTP, MUTYH, MYO7A, NALF1, NAP1L3, NCBP1, NEK9,
NEUROG3, NLK, NME1, NOP14, NPAS2, NPHS1, NPM1, NPY1R, NUDCD3, NUDT1, NUDT21, NUP155, NUP188, OPA1, OR3A1, OSBPL7, OVOL1, P2RX6, PABPC1, PAK6, PCDHA9, PDPK1, PDZRN4, PLK4, PMPCB,
POU3F1, POU6F2, PPY2P, PREP, PROX1, PRR3, PSENEN, PSMD12, PTGES3, PTPN7, PTPRN2, PTTG1IP, QPCTL, RAB5A, RAD51, RAD54B, RANBP1, RANBP17, RASGRF1, RAX, RBFOX1, RBM15, RBP3, RGS20, RGS7,
RNMT, RPAP3, RPIA, RPL23A, RPL30, RPL32, RPL5, RPS4X, RPS4Y1, RPS8, RRN3P1, RSU1, SAFB2, SETDB1, SHBG, SKA1, SLC1A3, SLC22A7, SLC66A2, SLC6A11, SLC7A10, SNRPD1, SNRPF, SNW1, SORBS3,
SPIDR, SPMAP2, SQOR, SRRT, ST7, STMN3, STRN4, TAS2R9, TBL1Y, TEX41, TGS1, TLR2, TMEM11, TMEM143, TMEM144, TMEM94, TNFRSF8, TOP3B, TPP2, TRAP1, TRIT1, TRPV5, TSFM, TUSC2, UBE2B,
UPF1, UPK2, USP46, VWA1, WDR11, WDR7, WNT3, WNT5A, WWOX, XPA, XPO1, ZC2HC1C, ZFP30, ZIC4, ZNF221, ZNF304, ZNF322P1, ZNF334, ZNF415, ZNF518A, ZNF552, ZNF747, ZNF764, ZNF771, ZNF839

Down-regulated or lower (300):
ARAP2, ZXDB, EPB41L4A, HCCS, FAM149A, PRSS21, MICAL3, PITX3, TMEM165, LOC100508797, PLEKHO1, ERMAP, ZBTB44, MSX2, DSTN, ST8SIA2, CAT, SLC30A1, USH1C, MYLK3, TOLLIP, GYPB, EPHA2, BBS7, UBL4A,
FGF3, OR1G1, GYPA, SEC24C, NAGK, TFAP2A, TACR1, H2BC3, NPY2R, PRSS22, STK38, ZNF550, NDUFAF5, DSTNP2, TNK2, PAPOLG, SMIM2, POFUT2, SPTLC2, OPRD1, OXA1L, EMP1, BORCS6, SQSTM1, KCNH1,
CDKL5, PERP, NAGA, TMEM238L, ABCG1, NOL3, KCNK10, DIAPH2-AS1, NACA2, BTBD7, TMEM80, GPR45, GLRA1, CERS4, FEZF2, RPS20, PFKFB2, GEMIN8, CYRIB, ALOX5AP, GP6, LINC01565, LAMB4, LDHC, TRIM16,
HFE, SLC39A1, TMPRSS11D, PGRMC2, SNRNP70, TRMO, RAB8B, HTR3A, NMI, ANXA2P3, BCO1, OR1D2, DNPEP, PAPPA2, YIPF2, KIAA1614, KRT19P2, CLDN16, MS4A5, NKX6-1, LAMA1, ST8SIA5, CIAPIN1, COQ10B, RPS21,
CFL1, CXADR, OR2J2, RHOG, KDELR3, SIX5, HCRT, CEACAM3, PLCG1, MAP4K3, FPR1, PRUNE2, GSC2, KRT8P12, C1orf159, AJAP1, PSG6, IBSP, GNGT1, EIF4G2, VENTXP1, ACVRL1, KDELR2, SYP, AOC2,
SLC17A1, SIGLEC8, MINK1, ASB8, GRIA3, ZNF337, AKR7A3, SLC25A42, ZNF557, TRIB1, SLC4A2, KRTAP5-9, HDAC7, FMO6P, IL32, NSMCE4A, SYT12, LINS1, TJAP1, MRE11, MAPKAPK5-AS1, CDC42BPA, UBXN4, MMP20, NAA40,
POU3F3, TRIB3, FAM186A, STAG3, MAP1A, PSG9, ATF7IP, SLC17A3, PIAS1, TLCD3A, ETV3, CEMIP2, BPI, ARHGAP24, CHD8, ORC5, IDS, GBA1LP, SMG7, ZNF613, IL33R, C1GALT1C1, SKIL, SERGEF, TUB,
LRRC8E, DMP1, RIOK3, TEDAR, ARHGEF11, EMILIN2, HOXC4, ATF1, CRYBB3, ADAM28, THTPA, FSTL4, NR2E3, UBFD1, ENDOU, PLXDC1, CBL, OR52A1, HTR1B, CWH43, B3GALT5, PDE6H, PIK3CB, PPT1, DNAAF5,
ADGRE5, TMEM50A, SNTB2, CTDSP1, MINDY2, TUBD1, TACR2, ASL, POLM, REL, PLIN2, VCP, GJD2, H2BC10, PCNA, PPP2R5A, KLK12, ACTR5, LMX1B, ICAM1, MAP4K2, EPHX3, YEATS2, TP53AIP1, CFLAR,
CASS4, MED9, FCAR, MPZL1, ZSCAN16, TYRO3, SLC23A2, CUEDC1, HHLA2, KPNA3, PIP4K2C, ITGA5, FGFR1, HOXD12, GHSR, LMCD1, RUFY3, EDN1, ROS1, OR2H2, SYCP1, ANP32A-IT1, GPC1, VPS16, PCBP2,
DNAJC12, CHRNE, SMG6, ANO10, NAGLU, DIXDC1, ADAMTS6, TSSC4, KIAA1661, ST8SIA4, APAF1, KIAA0040, OS9, ZNF702P, ZNF280A, GIPC1, USH2A, PDCL, MKRN7P, ZNF174, DNM1, INO80B, PAPSS2, GRAP2, KLF6,
LINC00652, CACNA1C, SLC25A12, IFI35, ELOVL1, FGF8, ORAI2, SLC18A1, FBXO42, CAPN11, COA1, RNF19A, S100A13, STX2, ARPC5, GPRASP3, AP5S1, PRSS1, PRPH, CALD1, PGAM2, B4GALT7, TRAV8-3, FOXC2, RB1
